Organism: Homo sapiens
Source: Harmonizome dataset LINCS L1000 CMAP Signatures of Differentially Expressed Genes for Small Molecules
Set type: small molecule perturbation
Association: gene-small molecule associations by differential expression of gene following small molecule perturbation
Measurement: gene expression by L1000 assay

Increased expression (329):
TPM2, SSPN, UFM1, NUPR1, CITED1, MAGED1, GREM1, SULF1, MAFF, MZF1, THBS4, PRAF2, CD44, ZNF331, CRISP3, FAM8A1, 1060P11.3, UXT, HDLBP, FGG, RCN3, PTP4A3, LGALS4, CTDSP2, HLA-DRA,
TFAP2A, CD74, NEFH, RNF144A, IRS2, ANGPTL2, NPAS2, LAMA4, HLA-E, KYNU, COL10A1, CBLB, TP53, GAS1, H2BC12, CTNND1, GOLGB1, SEMA3C, CALCOCO1, KCNN4, XK, DDX17, SIK1, DYNLT3, P4HTM,
A2M, PRKCSH, RETREG2, BEX1, CEMIP, RGS5, CX3CR1, DDAH1, ARFIP2, AREG, TRPS1, SYBU, NIBAN1, XIST, MFAP5, LTBP3, FXYD3, CEACAM6, TENM4, FBN2, USP34, H1-0, TSC2, H2BC5, HLA-DRB1,
MXRA5, ETV1, STON1, JUND, VAMP1, NR4A3, CHGB, CEBPB, IFI44L, ISLR, TIPARP, HP, ERBB4, HBP1, FBXL7, HDAC6, TMEM45A, SERINC3, RPS6KA2, BHLHE41, SRRM2, OS9, WDR45, DDIT3, WDTC1,
SLC14A1, NT5E, FOSB, FMOD, ASPN, SELENBP1, TESC, STX1A, MLPH, CYFIP2, IMPDH2, N4BP2L2, ARHGEF2, GAB2, INHBA, TSC22D1, VCAN, NOP53, ADAM10, TPP1, ITPRID2, CAMLG, ITGBL1, TRDV3, COL8A2,
MANSC1, SPRY1, TMC5, EGR1, IGF1R, GPATCH8, TBC1D9B, DEPTOR, SNX1, ITPR2, COPG1, PTN, RSAD2, HLA-DPB1, MEIS1, MINDY1, CDK5RAP3, RSRP1, LPAR2, ZNF91, ERBB3, COPA, EYA2, EAPP, ROBO1,
FAT1, COMP, TSPAN8, PNKP, CMAHP, FOXO4, FOXD1, OGT, PRAME, SRPX, LDLR, ZMAT3, CD93, SULT1A1, APOD, DARS1, MTA1, EEF1D, KRT19, TBC1D8B, COL1A1, MTSS1, LAMA3, EIF4B, SQSTM1,
FAM50A, PHKA1, CD55, PJA2, KLF9, ACBD3, C11orf21, SNHG32, POSTN, OAS1, BTG2, DNAJB2, ATP9A, SLC16A6, ASS1, SLC2A10, PNRC1, GABARAP, WIPI1, SSR4, COL11A1, PKD1P1, PFKL, RNASE4, TXNIP,
ERBB2, MUC5B, RPL31, EIF2AK3, MMP11, RABAC1, PRUNE2, INSM1, TFF1, AHNAK2, RALGAPA1, CYP1B1, TTC3, NPTX2, LRIG1, NEAT1, EPHA3, IGL, LOC100272216, R3HDM2, CDC42BPA, KDELR3, CCPG1, GALC, ELN,
JAM3, OBSL1, SLC1A4, STK38L, TAF10, LETMD1, DNAJC12, WDR13, GSDMB, IGBP1, ICA1, HLA-DMA, P2RX4, MOCOS, NAV2, CCNG2, XBP1, ATF4, TOX3, CADPS2, IRF7, SCD5, SERPINF1, CCNB1IP1, CD24,
SAT1, LOC399491, MYO6, EDNRA, CHI3L1, CTSK, PSPH, RETREG1, PILRB, SYNJ2, HTATIP2, ANGPT1, HLA-DQA1, TFPI2, COL9A2, SLC25A14, LPAR6, CDC50B, TCN1, CTSE, POLR1D, CREB3L1, DOCK9, GOLGA8A, KLF5,
LRRC15, MAGED2, SEC31A, TENT5A, SLC6A15, IFI6, ABCC3, GFUS, COLEC12, SPATA20, SYT11, C14orf132, MEX3C, NELL2, XYLT1, MAN1A1, ISG20, UCHL1, TSPAN4, LGR5, PEG3, IL1B, ZNF423, SLC27A3, SLC35E2B,
GUSBP3, HOOK2, H2AC6, SELENOP, KDM5B, TBL2, RPL36, TPD52, ARMCX2, LOX, IDS, INSR, POLD4, NPC1, AIM2, YPEL5, HLA-DQB1, HERC6, KLHL24, RALGDS, STK26, CLEC11A, NPDC1, MX1, HLA-DPA1,
NR4A2, MVP, PLCB4, ME2

Decreased expression (263):
PSMA2, BCHE, COX7B, BIRC5, PNP, MYH10, KCTD12, ACLY, PFKFB3, CXCL12, RPA3, IL1R2, TYRP1, TMEM109, SHCBP1, GTF2A2, GLIPR1, GALNT14, ATAD2, S100A8, ENO1, ADIRF, NAT1, RBX1, OIP5,
RBM38, SGK1, HMGB2, FABP5, SFRP1, HSPA8, FXYD2, MAD2L1, ALOX5, GATM, HPRT1, CHEK1, RIN2, SLC2A5, IFITM3, SLC16A1, VCAM1, H4C3, TAL1, SAP30, TYMS, SORL1, H2AX, CDC25A, FGF13,
PGK1, TACC1, ARHGDIB, ATP6V0B, PGAM1, MCM10, NUSAP1, S100A7, TFAM, DNAJB1, CCND3, VRK1, SLC3A1, HES1, SERPINA1, ABCG2, HSPA4L, PODXL, PXDN, HSPB8, SNRPE, CBX1, PLPPR1, DHRS2, FABP6,
ZNF22, TIMM8B, HOPX, PARP2, IGHM, PTGDS, KIF20A, CAV2, RRM2, TMX1, CTSH, TMEM176B, GPM6B, SRSF3, FSCN1, IGFBP7, IL1R1, PRKCA, GINS1, PXMP2, AMIGO2, DUSP2, HOXA5, CCN1, ABCB1,
DHRS11, ID3, ADRB2, TACSTD2, MELK, PDAP1, GINS2, PCP4, HACD3, NT5DC2, ANXA1, VTCN1, CKS2, HSPH1, SFN, TUSC3, NME1, WT1, CRYAB, RANBP1, ACAT2, SKP2, DEFB1, ALDOB, S100A9,
CLU, CALB1, PBK, ALDOC, CTSC, ECI2, TUBB2A, FERMT2, CDC25B, SNRPB, CD320, ANP32E, AK4, MCUB, CD69, ANPEP, S100A6, AASDHPPT, PCK1, FSTL1, LCP1, SPARC, SNRPG, NREP, PFKP,
SNX10, UBE2S, PEA15, SEPHS1, MYBL2, MLLT11, ID1, GGH, HSPB1, NXT1, TFRC, SPC25, C7, CKB, MYCBP, PDZK1, CD36, LMNB1, PSMB9, STMN1, PCLAF, RRAS2, CCNA2, TUBG1, EPB41L2,
DNASE1L3, TGFBR2, MCM4, CSTA, ADISSP, TBL1XR1, GPX3, CYB5A, PLAC8, TMPO, HSPA1A, SRGN, TUBB6, TMSB15A, ALDH3A1, ASF1B, GCLM, LMO4, AURKA, CYP3A5, PPP1R1A, TOP2A, SPAG6, POLR3K, DKK1,
CYP4B1, PDGFRA, ZMYM2, COL4A6, BNIP3, LBR, FEN1, AP1S1, BPHL, RPIA, COL4A2, LY86, NLRP2, IFI27, DUSP3, GCLC, ACTR2, GRWD1, POLE2, FHL1, CD14, PKIA, DTL, CAV1, CCDC86,
KRT5, AGTR1, TRIM14, FAM171A1, HMGB1, IL13RA2, CDC20, HSPD1, CARHSP1, VDAC1, HSPA14, PKM, EFEMP1, CDC42, AKR1C3, CCNE2, EIF4E, S100A4, KCNJ16, AKR1C2, FABP4, TFDP1, NR2F2, PSME3, PCNA,
TMEM14A, LSM1, C1S, TM4SF1, KRT1, PUDP, PRDX1, CD9, S100A10, S100A2, CTNNAL1, HPGD, KIF14

Set: BRD-K02708799_GSK-1059615_A375_24_h_10_um
